# LJP006 HME1 3H-BMS-345541-3.33

Organism: Homo sapiens
Source: Enrichr library LINCS L1000 Chem Pert
Set type: genes differentially expressed after treatment with a drug or compound
Resource: https://clue.io/

Up-regulated or higher (69):
REEP1 FAH KCNK3 NRIP1 CXCL10 SGCE BLNK GPRC5B IDO1 PAN2 SESN1 HIPK1 EXPH5 ERAP2 SCNN1A SPRY1 GNAI1 BHLHE40 RPS21 SORT1 CD52 WASF1 PFKL EGFL6 CPE
KCNJ2 RPL39L PCNA HDAC9 ETS2 CHI3L1 ADGRF5 DDX17 NUPR1 PECAM1 HAMP TNFSF10 DUSP6 GUCY1A1 WSB1 AK4 SFTPB GADD45B HLA-DQA1 PEG10 ATF3 PLBD1 CXADR ASNS MEF2C
PELI1 C1orf54 EFNB2 NPR3 FKBP1B ID1 ECM1 HLA-DQB1 ANXA4 PRKAR2B PTP4A3 LAP3 EGR1 UGCG SERPINA1 CLDN5 NMU RGCC MECOM

Down-regulated or lower (71):
ADO, ANPEP, ASS1, AZGP1, CBR3, CCL20, CCL4, CCL5, CCNE2, CCNF, CD8A, CHST2, COL4A2, CSRP1, CST7, CXCL1, CXCL12, CXCL5, CXCL6, CXCL8, DHRS2, DUSP4, EFHD2, EFS, EIF5,
FAS, FHL2, FZD7, GATA3, GATM, GFPT2, GPR137B, GPRC5A, HBB, HMGA2, HOXC6, HSPA8, ICAM1, IL1B, JADE2, JMJD6, KCTD5, KRT7, KRT81, MAFB, MICAL2, MKNK2, MLLT11, NCAM1, NUP62,
PHLDA2, PLAU, POPDC3, PPBP, PPIF, RELB, RUNX3, S100A7, SLC30A1, SPOCK1, SRGN, SUV39H1, TBX3, TGFBR3, TIMM9, TLCD3A, TNC, TNFAIP2, TNFAIP3, TNFAIP6, ZHX2
